Sox11 Activity-Regulated Dentate Gyrus-Specific GSE140180 1
Mus musculus, Enrichr library RNAseq Automatic GEO Signatures Mouse

Study: GSE140180
Set type: genes differentially expressed between conditions of a GEO RNA-seq study

Up-regulated or higher (250):
Tmx2, Map6d1, Tmem41b, Ube2q2, Capn1, Ccnd2, Aebp2, Diras2, Hipk3, Slc5a3, Pgrmc2, Nptn, Acot5, L2hgdh, Pcmt1, Pag1, Anxa7, Plekha3, Rgs11, Insig2, Cept1, Srxn1, BC030499, Unc80, Abca8b,
Rgs4, Ero1a, Actn1, Spag5, Snx14, Dnaja4, Nol7, Kcnc2, Lgi3, Dennd11, Dynlt3, Rbbp7, Ppp1r2, Hebp1, Scn1a, Camk2n1, Lamp5, Chic1, Pkib, Gspt2, Hspa2, Stk26, Map7, Atp2a2, Vamp1,
Man2a2, Rassf5, Drd5, Adarb1, Man1a2, Wee1, Scrn3, Hes1, Mcfd2, Gsg1l, Ano3, Sugt1, Slc35f3, Doc2a, Pitpnm3, Prepl, Abcb1b, Kcnk4, Ero1b, Zbtb7a, Echdc1, Enpp5, Ppp1r12a, Klhdc1, Net1,
Lrrc10b, Ajap1, Zbtb4, Slc4a10, Hpdl, Zfp367, Tmcc3, Elac1, Vps13a, Col25a1, Prickle1, Scn1b, Pgpep1l, Paqr7, Xbp1, Cyld, Atp6v1c1, Clybl, Ldhd, Hspa4l, Per3, Tmem126b, Akap5, Cdk14, Hcfc2,
Fam217b, Acvr1c, E2f6, Slc41a2, Vsnl1, Cntnap1, Fmn1, Glt8d2, Glra3, Got1, Smim13, Grhpr, Slc25a37, Pfkp, Prkg1, Frem3, Lnpep, Pdk3, Etnk1, Braf, Fbxo3, Camk1d, Sav1, Crebl2, Hspa5,
Cdc50a, Esyt2, Map7d2, Dnajc21, Bend6, Elapor1, Zbtb11, Rreb1, Nfat5, Parvg, Slc68a2, Ccdc82, Hapln4, Prune2, Ppp3r1, Gm14412, Atp6ap2, Jade1, Igsf1, Clmn, Faim2, Clip4, Hlf, Rab8b, Acap2,
Gprasp1, Epor, Tfrc, Isca1, Reep5, Mipep, Pdcd6ip, Ptpn3, Fkbp5, Prkci, Lurap1l, Medag, Hsph1, Eif5a2, Rassf8, C4bp, Slc24a4, Sucla2, Slc24a2, Rasl10a, Mlec, Stard4, Ghitm, Diaph2, Sntb2,
Slc25a42, Ttll7, Gls, Ablim2, Slc26a10, Itfg1, Rilpl1, Ddi2, Cd99l2, Evc2, Zrsr2, Cd83, Ate1, Sdf4, Magi3, Cpeb1, Sacm1l, Prtg, Ark2n, Hsp90b1, Rock2, Pam, Pacsin1, Ppip5k1, Atpaf1,
Tmem114, Hprt1, Kcna2, Spata13, Cldn12, Oprd1, Pptc7, Dlg1, Tomm20, Ctdspl, Tmem25, Sgpp1, Abca5, Pde8b, Gm9234, Atad2, Sfmbt1, Fam20b, Per2, Calr, Myrip, Ppp4r4, Zrsr2-ps1, Peg3, Cpne5,
Abhd6, Nek10, Ndfip1, Zkscan16, Creg2, Tpd52l1, Spryd7, Pla2g2f, Epb41l4b, Cnot12, Wdr17, Nectin4, Cys1, Ttc39b, Map2k1, Ypel5, Inpp4b, Dusp3, Epdr1, Camkk1, Rab27a, Spcs3, Kcns2, Itga11, Fbxo33

Down-regulated or lower (250):
2810408A11Rik, 4833420G17Rik, A530084C06RIK, Acap3, Aco1, Adam19, Aen, Afap1, Agrn, Ahsa2, Ankrd13b, Aox4, Apc2, Arl5b, Armc10, Atat1, Bach1, BC025920, Bcl9l, Bdh1, Bend5, Bmp1, Brd3, Bzw2, Cadm4,
Casp3, Cbx2, Ccnj, Cd1d1, Cd24a, Cdk4, Cilk1, Clspn, Cnot8, Crip2, Crmp1, Csdc2, Csnk1e, Csrnp2, Cxxc1, Dact1, Dchs1, Dcx, Dhx57, Doc2g, Dot1l, Dpysl3, Dpysl5, Draxin, Eef2k,
Efna4, Ehmt1, Evl, Fabp5, Fads2, Fam110a, Fam181a, Fbn2, Fgd3, Filip1, Ftl1, Gdf11, Gdpd5, Gfod2, Glra2, Gm10406, Gm10409, Gm28035, Gm3020, Gm3488, Gm5977, Gm8113, Gm9996, Gmip, Gpc2,
Gpr21, Gpsm1, Gramd1a, Gsdme, Gstm7, H13, H2-M5, H3f3a, Hira, Hmgb3, Hnrnpab, Hr, Igsf3, Igsf9, Ina, Inf2, Jpt1, Jup, Kctd15, Kdm1a, Kdm6b, Kif21b, Klhdc10, Ldb1, Lemd1,
Lmnb1, Lrrc8d, Mad2l2, Map3k9, Map4k4, Marchf9, Marcks, Marcksl1, Matcap1, Matn4, Mcm7, Mcrip1, Meis3, Mex3a, Mex3b, Mex3d, Midn, Miip, Minar2, Mmp11, Mpst, Mpzl1, Msi1, Mxd3, Myl6b,
Ncan, Ncapd2, Nf2, Nkain1, Nrde2, Nrep, Nsg1, Nudt8, Pacc1, Panx1, Pcdhb9, Pcdhgc3, Pcyt1b, Pex5, Phc1, Phc2, Pheta1, Phf12, Pik3cd, Plekho1, Plppr3, Plscr3, Plxnb1, Podxl2, Pop4,
Ppdpf, Prdm4, Prdx2, Prex1, Proser1, Prr36, Prtn3, Ptpn1, Raf1, Rbm15b, Rcc2, Reep1, Rhou, Rnasel, Rnf122, Rnf180, Rnf26rt, Rnf38, Rtn2, Rusc2, Ryr1, Samd14, Sbk1, Sema4c, Sema6c,
Sh3bp2, Shkbp1, Shtn1, Slc25a47, Slco5a1, Smarcc1, Smarcc2, Smarce1, Smpd2, Smpd5, Sox11, Srl, St6gal2, St8sia2, Stk11ip, Stmn1, Stmn4, Svbp, Tbc1d16, Tet1, Tet3, Thbs3, Tkfc, Tlcd3b, Tmem131l,
Tmem229b, Tmem35a, Tmem44, Tmem94, Tmsb10, Traf4, Trp53i11, Tuba1a, Tubb2b, Tubb3, Tubb5, Twnk, Txnrd1, Ubald2, Ubap2, Ube2d1, Usf1, Usp3, Vangl2, Vash2, Vps72, Wbp1, Wsb1, Ybx1, Ypel1,
Zbed4, Zc4h2, Zfp125, Zfp184, Zfp358, Zfp362, Zfp41, Zfp46, Zfp518b, Zfp57, Zfp637, Zfp64, Zfp647, Zfp658, Zfp663, Zfp68, Zfp773, Zfp821, Zfp90, Zfp954, Zfta, Znrf1, Zscan2, Zscan21, Zswim4
